ACA
Homo sapiens, Harmonizome dataset DeepCoverMOA Drug Mechanisms of Action

Link: https://pubchem.ncbi.nlm.nih.gov/compound/5353376
Set type: drug perturbation
Association: gene-small molecule associations by differential expression of gene following small molecule perturbation
Measurement: protein expression by mass spectrometry

High expression (100):
- KLHL23 (kelch like family member 23)
- PLEKHH2 (pleckstrin homology, MyTH4 and FERM domain containing H2)
- GATA2 (GATA binding protein 2)
- PLCB4 (phospholipase C beta 4)
- MLX (MAX dimerization protein MLX)
- LMOD1 (leiomodin 1)
- HIPK2 (homeodomain interacting protein kinase 2)
- TBC1D31 (TBC1 domain family member 31)
- BCDIN3D (BCDIN3 domain containing RNA methyltransferase)
- TRAF3IP2 (TRAF3 interacting protein 2)
- TRMO (tRNA methyltransferase O)
- EIF3C (eukaryotic translation initiation factor 3 subunit C)
- ZNF888 (zinc finger protein 888)
- PCGF3 (polycomb group ring finger 3)
- ATM (ATM serine/threonine kinase)
- COL17A1 (collagen type XVII alpha 1 chain)
- COA5 (cytochrome c oxidase assembly factor 5)
- FAR1 (fatty acyl-CoA reductase 1)
- IFT70B (intraflagellar transport 70B)
- ARL16 (ARF like GTPase 16)
- COQ10B (coenzyme Q10B)
- CFD (complement factor D)
- SCARA3 (scavenger receptor class A member 3)
- DEPDC1 (DEP domain containing 1)
- DNMT3B (DNA methyltransferase 3 beta)
- SLC1A1 (solute carrier family 1 member 1)
- CDC25A (cell division cycle 25A)
- TOB1 (transducer of ERBB2, 1)
- SETD5 (SET domain containing 5)
- TOX2 (TOX high mobility group box family member 2)
- TSLIG1 (tRNA splicing ligase complex subunit 1)
- C2CD3 (C2 domain containing 3 centriole elongation regulator)
- EHF (ETS homologous factor)
- ZNF749 (zinc finger protein 749)
- NOP16 (NOP16 nucleolar protein)
- NEU3 (neuraminidase 3)
- PLEKHA6 (pleckstrin homology domain containing A6)
- ZDHHC9 (zDHHC palmitoyltransferase 9)
- ERG28 (ergosterol biosynthesis 28 homolog)
- SLC2A13 (solute carrier family 2 member 13)
- UPRT (uracil phosphoribosyltransferase homolog)
- CPA4 (carboxypeptidase A4)
- ADARB1 (adenosine deaminase RNA specific B1)
- CCDC102A (coiled-coil domain containing 102A)
- KIF26A (kinesin family member 26A)
- CST6 (cystatin E/M)
- PEDS1 (plasmanylethanolamine desaturase 1)
- MGA (MAX dimerization protein MGA)
- DONSON (DNA replication fork stabilization factor DONSON)
- TATDN2 (TatD DNase domain containing 2)
- WNT10B (Wnt family member 10B)
- PAQR7 (progestin and adipoQ receptor family member 7)
- TTC39B (tetratricopeptide repeat domain 39B)
- DIPK1B (divergent protein kinase domain 1B)
- ASXL2 (ASXL transcriptional regulator 2)
- TTC7A (tetratricopeptide repeat domain 7A)
- CCDC85B (coiled-coil domain containing 85B)
- KCTD17 (potassium channel tetramerization domain containing 17)
- GLB1L2 (galactosidase beta 1 like 2)
- F3 (coagulation factor III, tissue factor)
- MRC2 (mannose receptor C-type 2)
- PJA1 (praja ring finger ubiquitin ligase 1)
- TAF1D (TATA-box binding protein associated factor, RNA polymerase I subunit D)
- ADM (adrenomedullin)
- DYRK2 (dual specificity tyrosine phosphorylation regulated kinase 2)
- ZNF267 (zinc finger protein 267)
- ZMYND19 (zinc finger MYND-type containing 19)
- TGDS (TDP-glucose 4,6-dehydratase)
- RAD54L (RAD54 like)
- PLPP6 (phospholipid phosphatase 6)
- RTN4R (reticulon 4 receptor)
- RUBCN (rubicon autophagy regulator)
- IRAK2 (interleukin 1 receptor associated kinase 2)
- SGK3 (serum/glucocorticoid regulated kinase family member 3)
- RUNX2 (RUNX family transcription factor 2)
- NSUN3 (NOP2/Sun RNA methyltransferase 3)
- HHEX (hematopoietically expressed homeobox)
- HIVEP2 (HIVEP zinc finger 2)
- ZNF367 (zinc finger protein 367)
- KLF4 (KLF transcription factor 4)
- FOXRED2 (FAD dependent oxidoreductase domain containing 2)
- DPP8 (dipeptidyl peptidase 8)
- TP73 (tumor protein p73)
- CDON (cell adhesion associated, oncogene regulated)
- TIMP2 (TIMP metallopeptidase inhibitor 2)
- LMO4 (LIM domain only 4)
- LRFN3 (leucine rich repeat and fibronectin type III domain containing 3)
- NOCT (nocturnin)
- EEIG1 (estrogen-induced osteoclastogenesis regulator 1)
- NDE1 (nudE neurodevelopment protein 1)
- OGG1 (8-oxoguanine DNA glycosylase)
- DUSP5 (dual specificity phosphatase 5)
- CCDC18 (coiled-coil domain containing 18)
- DNLZ (DNL-type zinc finger)
- PRMT2IP (PRMT2 interacting protein)
- RGPD2 (RANBP2 like and GRIP domain containing 2)
- ROR1 (ROR family WNT receptor 1)
- ARL14EPL (ARF like GTPase 14 effector protein like)
- AGFG2 (ArfGAP with FG repeats 2)
- C2orf42 (chromosome 2 open reading frame 42)

Low expression (99):
- ATG4D (autophagy related 4D cysteine peptidase)
- SPTBN5 (spectrin beta, non-erythrocytic 5)
- PIP (prolactin induced protein)
- ANKRD10 (ankyrin repeat domain 10)
- LAMC3 (laminin subunit gamma 3)
- NRBP2 (nuclear receptor binding protein 2)
- CAVIN2 (caveolae associated protein 2)
- B4GALT3 (beta-1,4-galactosyltransferase 3)
- AGA (aspartylglucosaminidase)
- IL10RB (interleukin 10 receptor subunit beta)
- CD99 (CD99 molecule (Xg blood group))
- JMJD8 (jumonji domain containing 8)
- GPANK1 (G-patch domain and ankyrin repeats 1)
- ITFG2 (integrin alpha FG-GAP repeat containing 2)
- FUT1 (fucosyltransferase 1 (H blood group))
- ADIRF (adipogenesis regulatory factor)
- NFKBIE (NFKB inhibitor epsilon)
- ONECUT2 (one cut homeobox 2)
- SEMA3B (semaphorin 3B)
- APOLTP (apolipoprotein lipid transfer particle homolog)
- TMEM222 (transmembrane protein 222)
- KSR1 (kinase suppressor of ras 1)
- MCFD2 (multiple coagulation factor deficiency 2, ER cargo receptor complex subunit)
- CELSR2 (cadherin EGF LAG seven-pass G-type receptor 2)
- HSPG2 (heparan sulfate proteoglycan 2)
- TSPAN3 (tetraspanin 3)
- TTC9 (tetratricopeptide repeat domain 9)
- CCN3 (cellular communication network factor 3)
- ARSD (arylsulfatase D)
- DTD2 (D-aminoacyl-tRNA deacylase 2)
- NEIL1 (nei like DNA glycosylase 1)
- FBXO17 (F-box protein 17)
- RAC3 (Rac family small GTPase 3)
- PCMTD2 (protein-L-isoaspartate (D-aspartate) O-methyltransferase domain containing 2)
- IER3IP1 (immediate early response 3 interacting protein 1)
- TMEM129 (transmembrane protein 129, E3 ubiquitin ligase)
- GPRASP2 (G protein-coupled receptor associated sorting protein 2)
- ABCC10 (ATP binding cassette subfamily C member 10)
- DALRD3 (DALR anticodon binding domain containing 3)
- FRMD6 (FERM domain containing 6)
- PHF1 (PHD finger protein 1)
- CDKN1B (cyclin dependent kinase inhibitor 1B)
- RNF130 (ring finger protein 130)
- GGT1 (gamma-glutamyltransferase 1)
- NALCN (sodium leak channel, non-selective)
- H1-0 (H1.0 linker histone)
- ARL6IP6 (ARF like GTPase 6 interacting protein 6)
- MPZL2 (myelin protein zero like 2)
- ENDOV (endonuclease V)
- PKHD1 (PKHD1 ciliary IPT domain containing fibrocystin/polyductin)
- SGSM3 (small G protein signaling modulator 3)
- GNPTG (N-acetylglucosamine-1-phosphate transferase subunit gamma)
- ZNF646 (zinc finger protein 646)
- NOL3 (nucleolar protein 3)
- ZDHHC23 (zDHHC palmitoyltransferase 23)
- USP53 (ubiquitin specific peptidase 53)
- STARD10 (StAR related lipid transfer domain containing 10)
- RNF17 (ring finger protein 17)
- METTL26 (methyltransferase like 26)
- PRSS12 (serine protease 12)
- CCDC57 (coiled-coil domain containing 57)
- SYK (spleen associated tyrosine kinase)
- SLC25A44 (solute carrier family 25 member 44)
- GLRX (glutaredoxin)
- OASL (2'-5'-oligoadenylate synthetase like)
- COPRS (coordinator of PRMT5 and differentiation stimulator)
- HSH2D (hematopoietic SH2 domain containing)
- RPP25 (ribonuclease P/MRP subunit p25)
- SRCIN1 (SRC kinase signaling inhibitor 1)
- VPS37B (VPS37B subunit of ESCRT-I)
- TIGD5 (tigger transposable element derived 5)
- PTGES (prostaglandin E synthase)
- FTH1 (ferritin heavy chain 1)
- LGALS3 (galectin 3)
- NT5DC2 (5'-nucleotidase domain containing 2)
- SLC5A3 (solute carrier family 5 member 3)
- CD63 (CD63 molecule)
- KLF3 (KLF transcription factor 3)
- PDE5A (phosphodiesterase 5A)
- HAL (histidine ammonia-lyase)
- ATG4A (autophagy related 4A cysteine peptidase)
- TMC4 (transmembrane channel like 4)
- ZNF777 (zinc finger protein 777)
- ATG14 (autophagy related 14)
- FHL1 (four and a half LIM domains 1)
- NPDC1 (neural proliferation, differentiation and control 1)
- PER2 (period circadian regulator 2)
- IFIT1 (interferon induced protein with tetratricopeptide repeats 1)
- PLA2G12A (phospholipase A2 group XIIA)
- TRIM2 (tripartite motif containing 2)
- SYTL1 (synaptotagmin like 1)
- PPM1L (protein phosphatase, Mg2+/Mn2+ dependent 1L)
- BBS9 (Bardet-Biedl syndrome 9)
- ZBTB44 (zinc finger and BTB domain containing 44)
- IL6ST (interleukin 6 cytokine family signal transducer)
- LGALS1 (galectin 1)
- ETV6 (ETS variant transcription factor 6)
- GTF3A (general transcription factor IIIA)
- MKS1 (MKS transition zone complex subunit 1)
